Organism: Mus musculus
Source: LncRNA2Target, expression changes after lncRNA knockdown or overexpression

Genes that go up (45):
- 2810449D17Rik (RIKEN cDNA 2810449D17 gene)
- 4930401C15Rik (RIKEN cDNA 4930401C15 gene)
- 4930518J21Rik (RIKEN cDNA 4930518J21 gene)
- 5530401A14Rik (RIKEN cDNA 5530401A14 gene)
- Adamts20 (ADAM metallopeptidase with thrombospondin type 1 motif 20)
- Aipl1 (aryl hydrocarbon receptor-interacting protein-like 1)
- Ap3s2 (adaptor-related protein complex 3, sigma 2 subunit)
- Arr3 (arrestin 3, retinal)
- Atp6v1e2 (ATPase, H+ transporting, lysosomal V1 subunit E2)
- Avpr1a (arginine vasopressin receptor 1A)
- C1qtnf3 (C1q and tumor necrosis factor related protein 3)
- Ccdc187 (coiled-coil domain containing 187)
- Cib3 (calcium and integrin binding family member 3)
- Cnga2 (cyclic nucleotide gated channel alpha 2)
- Crppa (CDP-L-ribitol pyrophosphorylase A)
- Cyp2b19 (cytochrome P450, family 2, subfamily b, polypeptide 19)
- Dok7 (docking protein 7)
- Fbxo41 (F-box protein 41)
- Fgf6 (fibroblast growth factor 6)
- Gm16707
- Gm19522 (predicted gene, 19522)
- Gsk3a (glycogen synthase kinase 3 alpha)
- Htra4 (HtrA serine peptidase 4)
- Il7 (interleukin 7)
- Ldhal6b (lactate dehydrogenase A-like 6B)
- Lix1 (limb and CNS expressed 1)
- LOC633417
- Lrriq1 (leucine-rich repeats and IQ motif containing 1)
- Mbd3l1 (methyl-CpG binding domain protein 3-like 1)
- Mroh7 (maestro heat-like repeat family member 7)
- Nbeal2 (neurobeachin-like 2)
- Or7a41 (olfactory receptor family 7 subfamily A member 41)
- Oxt (oxytocin)
- Pla2g2e (phospholipase A2, group IIE)
- Polq (polymerase (DNA directed), theta)
- Pou6f2 (POU domain, class 6, transcription factor 2)
- Rapgefl1 (Rap guanine nucleotide exchange factor (GEF)-like 1)
- Retnlg (resistin like gamma)
- Rnf180 (ring finger protein 180)
- Slc26a3 (solute carrier family 26, member 3)
- Snx29 (sorting nexin 29)
- Spa17 (sperm autoantigenic protein 17)
- Sytl4 (synaptotagmin-like 4)
- Tigd3 (tigger transposable element derived 3)
- Tmprss5 (transmembrane protease, serine 5 (spinesin))

Genes that go down (16):
Csgalnact2, Dnajc21, Urb1, Trio, Actr1b, Vapb, Spg11, Taf15, Eif4g3, Cit, Hectd1, Oip5os1, Mfap1a, Tnrc6a, Hmgb2, Col6a1

Experiment: linc1599 experiment 154
